Organism: Homo sapiens
Source: Enrichr library HDSigDB Human 2021
Set type: gene signatures collected for Huntington's disease research
Resource: https://www.hdinhd.org/

Genes (1048):
ABCB9, ABHD2, ABI1, ABI2, ABI3BP, ABLIM1, ABLIM2, ACAP2, ACP1, ACTN1, ACTN2, ACVR1, ACVR1C, ACYP2, ADAM23, ADAMTS2, ADAMTS3, ADAMTS6, ADARB2, ADCY5, ADCY9, ADD1, ADD2, ADGRB1, ADGRB2,
ADGRB3, AFF2, AFF3, AGAP1, AGAP2, AGBL4, AGFG2, AGO4, AHCYL1, AHCYL2, AIG1, AJAP1, AKAP8L, AKAP9, AKT2, ALCAM, AMZ1, ANGEL2, ANK2, ANK3, ANKRD11, ANKRD12, ANKRD13A, ANKRD33B, ANKS1B,
ANO2, ANO3, ANO4, AP1S1, APC, ARB2A, AREL1, ARF3, ARGLU1, ARHGAP10, ARHGAP20, ARHGAP21, ARHGAP26, ARHGAP32, ARHGAP33, ARHGEF2, ARHGEF9, ARID5B, ARIH1, ARL15, ARMC9, ARPP19, ARPP21, ATAD2B, ATF6,
ATP1A1, ATP2B1, ATP2B2, ATP6V0A1, ATP6V0B, ATP8A1, ATRNL1, ATXN1, ATXN10, ATXN7, AUTS2, B3GALT1, B3GALT5, BABAM2, BAIAP2, BAZ2B, BBS9, BBX, BCAS3, BCL11A, BCL11B, BCR, BICD1, BMP6, BRINP1,
BRINP3, BRK1, BSN, BTAF1, BTBD9, C1QTNF4, C2CD2, C2CD5, C8orf44-SGK3, CA11, CA12, CABP1, CACNA1C, CACNA1E, CACNA1I, CACNA2D1, CACNA2D3, CACNB2, CACNB4, CACNG3, CACNG4, CACNG7, CADM2, CALM2, CALM3,
CALN1, CAMK1D, CAMK2A, CAMK2B, CAMK2D, CAMK2N1, CAMK4, CAMKK2, CAMKV, CAP1, CAP2, CATSPERE, CBFA2T3, CCDC187, CCDC85A, CCDC88A, CCDC88C, CCM2, CCND2, CCNL2, CCSER1, CDC40, CDC42BPA, CDC42EP3, CDH10,
CDH11, CDH12, CDH13, CDH18, CDH4, CDH8, CDH9, CDK14, CDK17, CDK19, CDKL5, CDYL2, CELF1, CELF2, CELF3, CELF5, CENPP, CEP126, CEP128, CEP164, CFAP54, CFAP74, CHD2, CHD4, CHD9,
CHN1, CHRFAM7A, CHRNA7, CHST1, CHST11, CHUK, CIPC, CIT, CKB, CLASP2, CLIP4, CLMP, CMSS1, CNKSR2, CNNM2, CNOT2, CNR1, CNTN4, CNTN5, CNTN6, CNTNAP3, CNTNAP3B, CNTNAP3C, CNTNAP5, COBL,
COCH, COG5, COL25A1, CORO2B, CPEB3, CPLX2, CPNE5, CRACD, CRACDL, CREBBP, CROCC, CRTC1, CSMD1, CSMD2, CSMD3, CSPP1, CTDSPL, CTIF, CTNNA1, CTNNA3, CTTNBP2, CUL5, CX3CL1, CYFIP2, CYLD,
CYRIA, DAB1, DACH1, DAGLA, DBP, DCAF6, DCC, DCLK1, DCLK3, DENND1A, DENND1B, DENND4A, DEPDC5, DEPTOR, DGKB, DGKH, DGKI, DGKZ, DHX32, DIAPH2, DLC1, DLG1, DLGAP1, DLGAP2, DLGAP3,
DMD, DMTN, DMXL1, DNAAF9, DNAH6, DNAJC1, DNAJC6, DNAJC7, DNM1, DNMT3A, DOCK3, DOCK4, DOK6, DPP10, DPP6, DPY19L3, DPYD, DRD1, DSCAM, DTNB, DUSP12, DYM, DYNC1I1, DZANK1, EBF1,
EDA, EDIL3, EFNA5, EFR3B, EHBP1, EIF4G3, ELAPOR1, ELK3, ELMOD1, ELP4, EML1, EML6, ENAH, EP300, EPB41L1, EPB41L4B, EPHA5, EPHA6, EPYC, ERBB4, ERC1, ERC2, ETNK1, EXOC4, EXOC6B,
EXT1, FAM110B, FAM135B, FAM171A1, FAM184B, FAM193A, FAT3, FBXL17, FCHO1, FGD4, FGF12, FGF14, FHIT, FIGN, FLRT3, FMN2, FMNL2, FNBP1L, FNDC9, FOXN3, FOXO1, FOXP1, FRAS1, FRMD4A, FRMD4B,
FRMD5, FRMPD4, FSTL4, FSTL5, FUT9, GABBR1, GABRA4, GABRB1, GABRD, GABRG3, GALNT1, GALNT14, GALNT17, GALNT18, GAP43, GAPVD1, GAREM1, GAS7, GBF1, GCNT2, GFOD1, GHR, GIGYF2, GIPC2, GLCE,
GLI3, GLP2R, GMDS, GNAL, GNAO1, GNAQ, GNAS, GNB5, GNG7, GPATCH8, GPC6, GPCPD1, GPM6A, GPM6B, GPR155, GPR158, GPR88, GPRIN3, GREB1L, GRIA2, GRIA3, GRIA4, GRID1, GRIK2, GRIK5,
GRIN1, GRIN2A, GRIN2B, GRIP1, GRIPAP1, GRM1, GRM3, GRM4, GRM5, GRM7, GSDME, GSG1L, GSK3B, GUCY1A2, GUF1, HACE1, HCN1, HDAC8, HDAC9, HECW2, HIPK2, HIPK4, HLF, HMGCLL1, HOMER1,
HPCA, HS3ST4, HS6ST3, HSPA5, HSPA8, HTR2C, ICAM5, ICE1, IGSF21, IGSF9B, IL1RAPL1, IL1RAPL2, IMPG1, INF2, INPP4A, INPP4B, IQGAP2, IQSEC1, IQSEC2, IRF2, ITCH, ITGA5, ITGA9, ITGAV, ITPKA,
ITPR1, IVNS1ABP, JAKMIP1, JCAD, JPH1, JPH4, KALRN, KANSL1, KAZN, KCNA4, KCNAB1, KCNB1, KCND2, KCNH1, KCNH3, KCNH4, KCNH7, KCNIP2, KCNIP3, KCNJ3, KCNJ4, KCNK2, KCNMA1, KCNQ1, KCNQ2,
KCNQ3, KCNQ5, KCNT1, KCTD1, KCTD16, KCTD17, KDM3A, KDM6A, KDM7A, KHDRBS2, KIAA0232, KIAA0319, KIAA0825, KIAA1217, KIAA1549L, KIF17, KIF1B, KIF21A, KIRREL3, KLF12, KLF9, KLHDC10, KLHL1, KLHL2, KLHL29,
KMT5B, KSR2, L3MBTL3, LDLRAD4, LGI1, LHFPL3, LIMCH1, LIMS1, LIN28B, LIN7A, LMO2, LMO4, LMTK2, LPP, LRBA, LRCH3, LRFN2, LRFN5, LRRC10B, LRRC3B, LRRC4C, LRRC7, LRRK2, LRRN2, LRTM1,
LSAMP, LUZP1, LYNX1, LYNX1-SLURP2, LYST, LZTS1, LZTS3, MACROD2, MAGI1, MAGI2, MAGI3, MAN1A1, MAN1A2, MAN1C1, MAN2A1, MAP2, MAP3K3, MAP7, MAPK1, MAPK10, MAPK4, MAPT, MARK1, MARK2, MARK3,
MAST2, MAST3, MAST4, MATK, MBD5, MBNL2, MBP, MCF2L, MCTP1, MCU, MDGA2, MDK, MEF2D, MEI4, MEIS1, MEIS2, MGAT4C, MGAT5B, MGLL, MICAL3, MICU1, MID1, MINK1, MIX23, MLIP,
MME, MMP16, MNAT1, MPDZ, MPP7, MPPED2, MPRIP, MSI2, MSRA, MT-CO3, MTCL1, MYH10, MYO18A, MYO3B, MYO5A, MYT1L, NAA40, NAALADL2, NALCN, NAV2, NAV3, NBEA, NCAM2, NCKAP1, NCOR1,
NDFIP2, NDRG4, NEBL, NECAB2, NEDD4L, NEGR1, NETO1, NETO2, NEURL1, NEXMIF, NEXN, NF1, NFX1, NFYC, NGEF, NHS, NHSL2, NIN, NIPBL, NKAIN2, NLGN1, NMNAT3, NNAT, NOPCHAP1, NPAS2,
NPAS3, NPTN, NR3C2, NR6A1, NRG1, NRG2, NRG3, NRGN, NRXN1, NRXN3, NSF, NSG2, NSUN7, NTM, NTRK3, NUP35, NUP93, NYAP2, ODF2, OGT, OLFM3, OPCML, OSBP2, OSBPL6, OSBPL8,
OXCT1, P4HA1, PACS1, PACSIN1, PAFAH1B1, PALM, PAM, PAN3, PARD3, PARP8, PBX1, PBX3, PCDH10, PCDH11X, PCDH11Y, PCDH19, PCDH7, PCDH9, PCLO, PCMTD1, PCP4, PCSK2, PDE10A, PDE1A, PDE1B,
PDE1C, PDE4A, PDE4D, PDE7B, PDE8A, PDE8B, PDPK1, PDPK2P, PDSS2, PDZD2, PDZRN4, PELI2, PENK, PGBD5, PHACTR1, PHC2, PHEX, PHF24, PHIP, PI4KA, PIAS1, PID1, PIGK, PIK3C2B, PIP5K1B,
PITPNC1, PITPNM2, PITPNM3, PKIG, PLA2G3, PLCB1, PLCL2, PLD5, PLEC, PLEKHA5, PLEKHA6, PLEKHG5, PLK2, PLPPR1, PLXNA2, PMEPA1, POLR2A, POU2F2, POU6F2, PPARGC1B, PPFIA2, PPM1H, PPM1L, PPP1CB, PPP1R16B,
PPP1R1A, PPP1R1B, PPP1R2, PPP1R2B, PPP1R2P1, PPP1R9A, PPP2R2A, PPP2R2C, PPP2R3A, PPP2R5E, PPP3CA, PPP4R4, PPP6R3, PRELID3A, PRICKLE2, PRIMA1, PRKAR2B, PRKCB, PRKCE, PRKCG, PRKCH, PRKCI, PRKCZ, PRKD1, PRKDC,
PRKG1, PRMT8, PRR16, PRRC2C, PSAT1, PSME4, PTCH1, PTCHD1, PTCHD4, PTK2B, PTPN5, PTPN9, PTPRG, PTPRN, PTPRN2, PTPRT, PTPRZ1, QTMAN, R3HDM1, R3HDM2, RAB28, RAB3C, RAB40A, RAB40AL, RAB40B,
RAB40C, RABGAP1L, RALGAPA1, RALGAPA2, RALYL, RAMP1, RANBP17, RAP1GAP, RAP1GAP2, RAPGEF4, RARB, RASD2, RASGEF1A, RASGEF1B, RASGRP1, RASGRP2, RASSF8, RBFOX1, RBFOX3, RBMS1, RBMS3, RCAN2, REEP1, RELN, REPS2,
RERG, RGS11, RGS17, RGS20, RGS6, RGS7BP, RGS9, RHBDL3, RHOBTB2, RIC8B, RIT2, RMND5A, RNF103, RNF112, RNF121, RNF144A, RNF150, RNF207, RNF217, ROBO1, ROCK1, ROCK2, ROR1, RORA, RPH3A,
RPS6KA5, RSRC1, RTL4, RTN3, RTN4RL1, RUFY3, RUNX1T1, RXRG, RYR1, RYR2, RYR3, S100PBP, SAMD12, SAMD5, SASH1, SCAMP1, SCAPER, SCMH1, SCN3A, SCN4B, SCN8A, SCN9A, SCRN1, SEC14L1, SELENOI,
SEMA3E, SEMA6D, SENP6, SENP7, SERPINE2, SERTAD2, SESN1, SESN3, SETBP1, SEZ6, SFMBT2, SGCD, SGCZ, SGIP1, SGK1, SGK3, SGSM2, SH3GL3, SH3KBP1, SH3PXD2A, SH3RF2, SHANK3, SHB, SHISA7, SHISA9,
SIL1, SIPA1L1, SKI, SLC12A5, SLC22A23, SLC24A2, SLC24A3, SLC24A4, SLC25A23, SLC25A25, SLC2A13, SLC35F3, SLC44A5, SLC4A4, SLC6A1, SLC6A6, SLC8A1, SLC8A2, SLC8A3, SLC9A1, SLIT1, SLIT2, SLIT3, SLMAP, SMAD3,
SMARCC1, SMCHD1, SMG5, SMG6, SMURF1, SMYD3, SNAP25, SNRNP48, SNRNP70, SNTB2, SNTG2, SOBP, SORBS1, SORBS2, SORCS1, SORCS2, SORT1, SOS2, SPAG5, SPATA13, SPATA16, SPATA6L, SPEG, SPOCK1, SPOCK3,
SPTB, SPTBN4, SRCIN1, SREBF2, SRGAP1, SRGAP2, SRRM3, SRSF7, SSBP2, SSBP4, SSH2, SSR1, ST3GAL3, ST3GAL5, ST6GALNAC3, ST6GALNAC5, ST7, ST7L, ST8SIA3, STAU2, STK3, STK32A, STMN2, STOX2, STRIP2,
STRN, STRN3, STXBP5L, STXBP6, SUN2, SV2C, SVIL, SYN1, SYN3, SYNDIG1, SYNDIG1L, SYNE1, SYNPO, SYNPO2, SYNPR, SYT1, SYT6, SYT7, SYT9, TAC1, TACC1, TAF15, TBC1D30, TBC1D4, TBC1D8,
TBL1X, TBL1Y, TCF4, TCP11L1, TEF, TENM1, TENM3, TESC, TFDP2, TGFA, TGFBR3, THBS3, THRA, THSD4, THSD7A, TIAM2, TLE1, TLK1, TMEM117, TMEM132B, TMEM158, TMEM178B, TMEM191B, TMEM191C, TMEM44,
TMOD1, TNIK, TNR, TNRC6B, TNRC6C, TOMM70, TOX, TPM1, TPST1, TRA2A, TRAIP, TRANK1, TRIM35, TRIM46, TRIM9, TRIP12, TRPC7, TRPM3, TSPAN7, TSPOAP1, TTC19, TTC28, TTC3, TTC8, TTLL11,
TTR, TTYH1, TXLNG, UBB, UBC, UBE2G1, UBE3A, ULK4, UNC13A, UNC13B, UNC13C, UNC5C, USP29, USP34, UTRN, UTY, UXS1, VAT1L, VPS54, VSNL1, VTI1B, WASF1, WDFY3, WDR17, WIPF3,
WSCD2, WWC1, WWOX, XKR4, YPEL2, YWHAE, YWHAZ, ZBTB20, ZDHHC14, ZFHX3, ZFHX4, ZFYVE28, ZMAT4, ZMYM4, ZMYND8, ZNF207, ZNF385B, ZNF462, ZNF608, ZNF804A, ZNRF3, ZSWIM5, ZWINT

Set: Genes Changed In dSPNs Of R6/2 Vs WT PMID32681824
Study: PMID:32681824
